Organism: Homo sapiens
Source: Harmonizome dataset Tahoe Therapeutics Tahoe 100M Perturbation Atlas
Set type: drug perturbation
Association: gene-drug perturbation associations by differential expression of gene following drug perturbation
Measurement: gene expression by RNA-seq

Increased expression (100):
VIM, SLC2A3, SCD, DST, NLGN1, HNRNPA1, CRIM1, ERRFI1, PCBP2, ERC1, TENM3, NPM1, BIRC3, ZBTB20, AKAP12, MMP12, HNRNPA2B1, BNIP3L, STARD4, HSP90AB1, TMEM41B, ERBB4, UAP1, BCAS3, HSPA8,
ITGA2, CMIP, EGLN1, TMCC1, RERE, HDGF, EEF1G, SEMA3C, EIF4G1, SPTBN1, RASAL2, DCBLD2, PDK4, RPS3, LPP, YAP1, SYNE2, EFNA5, KTN1, NRXN3, FNIP1, ROBO2, TAPBP, TGM2, SPATS2,
SMURF2, GABARAPL1, EGFR, MARCHF4, AXIN2, DYNC1H1, AKT3, ANXA1, NEGR1, KLHL24, PARD3, SRRM2, ARID1B, ANKRD36, JMJD1C, TPD52, BIRC2, NEBL, MPG, SBF2, DSPP, RPL14, NFE2L1, HIVEP2, TXNRD1,
COL5A2, CELF2, CALD1, AKAP9, MSH6, GJA1, MED13L, HDAC9, CDK19, FER, TTC3, DHX40, FOXM1, ZSWIM6, CEP250, EZR, PDIA6, OLR1, SERINC1, P3H2, MSN, RBMS3, PPP1R21, BRD4, MYPN

Decreased expression (100):
GAPDH, TMSB10, RPLP1, MGAT4C, MYL12B, TPT1, ACTG1, FUS, RPS24, CUBN, HSP90B1, PHLDA1, FTL, MYL12A, RPS27A, RPL35A, POLR2A, RPS21, FBXO11, SMC4, MARCHF6, CALM2, ARL6IP1, PCDH7, ASPH,
CCDC88A, RPLP0, RPS5, RPLP2, RPL34, RPL38, LOC112694756, LRPPRC, RPL23, VDAC1, ZNF638, CMSS1, USP34, EIF1, BCHE, HSPA5, ATP5F1B, NHSL1, HSP90AA1, GNAS, IFIH1, RPL26, RPS15, ADGRG6, ACTR2,
SLC38A1, RPL37, RPS16, TMEM123, EGR1, HMGB1, CNOT2, AREG, NABP1, CENPE, ZNF217, CHCHD2, KRR1, RPL19, RPL8, CCND1, KPNB1, AP3B1, HSPD1, CCT8, NUCKS1, ZNF207, H3-3B, NME2, NF1,
ATP1B3, YES1, PPP6R3, DDX5, ECT2, PPP2CA, RAB7A, GNB1, RALY, WDR45B, RPL12, RPL32, ARF1, CCT4, TUBB4B, S100A6, RPL9, LMO7, SMCHD1, TAF1D, HMGA1, RPS8, RPS13, WSB1, LMAN1

Set: Larotrectinib sulfate_A-427
Larotrectinib sulfate perturbation in A-427 cell line (Tahoe Therapeutics)
